# UTP23

Organism: Homo sapiens
Source: Harmonizome dataset CM4AI KOLF21J CRISPRi Gene Perturbation Atlas
Set type: gene perturbation
Association: gene-gene perturbation associations by differential expression of gene A following perturbation of gene B
Measurement: gene expression by RNA-seq

UTP23, small subunit (SSU) processome component, homolog (yeast).  (NCBI Entrez Gene Database, 84294)

Increased expression (290):
TPBGL, RSPH6A, CD160, RAB12, USP27X, DDN, FDXR, SH2D6, DUSP15, GSTM5, NME1, SKOR1, GJB5, DCDC2, CACNG5, FOXR1, JUNB, BTN1A1, C19orf73, ZNF283, ENPP6, ABCC2, LURAP1L, MYO7A, GRHL3,
C7orf25, NECAB3, RENBP, FGF20, RXFP1, SCN2A, LRRTM2, ENPEP, AIFM3, OGG1, RGPD1, KIAA2012, OXCT2, GLIS1, ZGRF1, FOXL2NB, TTLL9, ZBTB32, C8orf74, SPINK14, C1R, PTK6, B3GNT3, CDK16, CYP27B1,
HCST, C1orf146, PAX7, BMP8A, GFAP, OLIG1, SPOCD1, EFNA1, OLFM4, KCNMB1, FLI1, MTERF1, ZNF233, CA3, TSC22D2, ZNF554, ZNF557, CSNK2A3, SPMIP10, GPX2, CCER2, UNC5CL, OR2T8, PKD2L1, TBC1D3L,
DNAJC30, CATSPERB, PROZ, ASB6, EMILIN2, XKR7, GCSAM, VSIG1, HSPA12A, HPS6, GBP3, IFT70B, GREP1, H3C8, JHY, TAFA1, ECRG4, SLC49A3, PTGR3, ETFBKMT, SMIM36, SEPTIN6, NCBP2AS2, GGTA1, ZNF70,
STAT4, FAM107A, PCDHGC3, ARHGAP8, CKM, CLIP4, FAM43A, CLDN1, ACOT1, ATP13A1, DNAI1, KLF12, TAS2R31, SAC3D1, LTC4S, CETN2, TIMM17A, ZNF853, CATSPER4, TMEM235, GDF5, NOXA1, DDTL, POR, CLDN23,
C6orf118, CCK, TFEB, ZNF572, RERG, TGFBR3L, NPNT, ACP2, NPIPB9, HCN2, ZMAT1, CHRNB4, DCAF12L1, SV2C, PALM, PCP4, HGH1, KLF9, HPX, SLC6A11, F2RL2, SLC47A1, EPS15L1, HSD17B8, IRGM,
TBXA2R, CAGE1, TMEM139, AMIGO2, CERS3, STBD1, HLTF, GAL3ST4, CCDC152, GFI1B, CCL27, CCL25, GNA14, BRDT, RAB40A, SLC13A5, PREX2, DNAH12, DNAH14, LCT, CSRNP1, LMOD3, LMOD1, TSLIG3C, SCD5,
INSM1, ALDH3A1, LY6G6D, CRCP, HPCA, ABLIM3, PLAC8L1, ZBTB7B, FKBP1B, PLA2G6, ADRA2C, ZNF837, CCDC178, ZNF750, CD200R1, P2RY11, KCNN3, VWA7, IL1A, RNF128, FBXO43, TEX11, IGF1, MDGA1, ZNF843,
ILDR2, SPEF1, MXRA8, MXRA5, TF, UPK2, JMJD4, RPH3A, DCST2, CLEC2L, ASMTL, NLRP12, WDR24, POLB, EGLN3, TNS2, TRAF3IP3, POU5F2, PF4V1, VPS37D, PPP1R3D, ACADL, ADAMTS18, RIOK2, RAMP1,
ARID5A, DNAH2, TECTA, SGCD, CCDC80, IL23A, WAS, PRKX, TPH1, MAS1, EIF2S1, GRM2, GLRA1, SNX11, CHP2, HARS2, SLC8A3, PRSS55, KANK3, LIMS2, LAMP3, ADIRF, GH1, VWC2, NOS3,
WBP2NL, HSPB8, MFSD6L, SMG6, SULT1C4, AGBL1, DES, CYP2C19, GABRQ, ZNF296, KCNH1, SPTLC3, HHIPL1, OLFM2, TRNP1, SLC16A1, ERCC6L2, AIF1L, FICD, FAM86B1, PLLP, SULT1A3, MOG, ADAMTS5, FAAP24,
TEDC1, C10orf95, AGA-DT, RALA, SFTPD, PKD2L2, CD99, UTP4, NTMT1, EXD3, BPHL, AMFR, CAD, NOTCH2NLC, NAE1

Decreased expression (122):
KCNIP1, ZNF468, TMEM243, ANKRD24, KITLG, ZNF502, PDE6B, RAD23A, IPO13, SRSF4, SRR, PIGF, PET117, TTC39A, OSGIN2, PNMA3, ZSCAN29, BSN, RET, VAMP3, TNIP2, RAF1, RAP2A, CLSTN2, HMSD,
SH2D7, VPS11, LAMC2, ZNF594, DNMT3B, SPA17, ZNF350, PYROXD2, ANKRD13A, CCND3, GRID1, RBL1, HTRA3, TNNC2, CC2D1B, ZNF526, CIAO3, LOC124904942, SRPX, SOCS3, MTHFD1, RBBP9, LCMT2, VIM, PRRG2,
GAS6, ARHGAP9, SLC9A5, OAT, SEMA3C, TMEM41A, MYT1, TAFA2, POLR3GL, PPP1R13L, CREG1, ATAD2, FOXJ2, KLF8, S100A11, LYG1, C2orf15, SMAD6, MUS81, SRRM5, C14orf93, FNDC4, MRPS21, PCDHGA6, DHRS13,
MND1, ERCC6, LYPD1, UBALD2, ABCB7, LRP3, TEX14, ZCCHC18, PHF3, PCDH15, IL11, AS3MT, PKLR, TMC4, ZFP37, MAP4K2, B3GNT5, RASSF6, ZNF568, ZFAND5, LHX6, PLA2G15, SP8, ZNF155, GPRIN1,
CTNS, TTLL6, TMEM53, TPK1, KCNJ14, GALNT10, ABCD4, ENGASE, MKKS, HMGN3, TMEM266, CNTNAP5, WFS1, GEMIN4, GAR1, ZC3H7A, ZIM3, MAPDA, STARD3, GLG1, PDCD4, NPW
